Organism: Mus musculus
Source: Enrichr library HDSigDB Mouse 2021
Set type: gene signatures collected for Huntington's disease research
Resource: https://www.hdinhd.org/

Genes (509):
Abcc5, Acr, Acsl3, Adam1a, Adgra3, Adrm1, Ahsa1, Aldh18a1, Alkbh3, Alkbh7, Anapc16, Angpt2, Ankrd10, Ankrd33b, Aopep, Apba3, Apc2, Aph1b, Arih2, Ark2c, Arpp21, Arrdc4, Atad2, Atf3, Atp10a,
Atr, Atxn7l1, Azi2, Bach1, Bag3, Bag5, Banp, Bbs12, Bcl11a, Bcor, Bfar, Bicral, Bmp2k, Brca2, Brf2, Bsdc1, Btbd19, Btf3l4, C1qtnf4, Cacybp, Calhm6, Camk1d, Camkk2, Cars2, Cbx4,
Cbx5, Ccdc117, Ccdc126, Ccdc127, Ccdc141, Ccdc163, Ccdc166, Ccdc28b, Ccdc6, Ccdc77, Ccdc97, Ccl17, Ccn1, Ccnb1, Ccnd3, Cct4, Cct5, Cct6a, Cct7, Cdc42ep4, Cdca2, Cdca3, Cdh10, Cdk20, Cdkn2b,
Cdt1, Cenpe, Cenpk, Cenpq, Cenpu, Cep68, Chac1, Chek1, Chic2, Chordc1, Chrnb1, Ciapin1, Cks2, Clec14a, Clmn, Cnpy4, Cntn2, Cog2, Commd10, Commd2, Cpeb2, Cpped1, Cpsf7, Cr1l, Cradd,
Crcp, Crem, Crlf2, Cryab, Csrnp2, Cttnbp2, Cul4b, Cybc1, Cyp2s1, Cys1, Dab2, Dclk1, Dclre1c, Dcun1d3, Ddias, Ddx19a, Dedd2, Dgkd, Dgkz, Dhfr, Disp1, Dnaja1, Dnaja4, Dnajb1, Dnase1l2,
Dnmt3a, Dph7, Drd1, Dtwd2, Ebna1bp2, Ecm2, Ect2, Edn1, Edrf1, Eif4ebp2, Eif5, Emc3, Enah, Enpp3, Eny2, Epc1, Erich6, Ero1a, Esco2, Espl1, Esyt3, Fam204a, Fam219a, Fam221a, Fam76b,
Fastkd5, Fbn1, Fbxw7, Fgf7, Fgf9, Fkbp4, Flt1, Frat2, Fus, Fxr1, Gabpb1, Gadd45b, Galnt7, Gapdhrt2, Gas2l3, Gimap6, Gjc1, Gk5, Gmeb1, Gnao1, Gpr12, Gpr26, Gprasp2, Gpx7, Gucd1,
Gusb, Hcfc2, Heatr6, Herc4, Hexim1, Hif3a, Hivep3, Hjurp, Hmbs, Hmgn3, Hr, Hsd17b10, Hsp90aa1, Hspa1a, Hspa1b, Hspa1l, Hspa4, Hspa4l, Hspa5, Hspa8, Hspa9, Hspb1, Hspd1, Hspe1-rs1, Hsph1,
Ier3, Ifitm2, Igsf3, Ing3, Inip, Inka2, Ino80, Ino80e, Ints12, Ints7, Irf2bp2, Jun, Kalrn, Kazn, Kcna1, Kcnd3, Kcns2, Kcnv1, Kctd18, Kdm7a, Kdm8, Kif18a, Kirrel3, Klf2, Klf4,
Klf7, Klf9, Klhl21, Klhl6, Krr1, Lcorl, Leng1, Lman2l, Lmln, Lpar6, Lrp1b, Lrrc3, Lrrc4, Lrrcc1, Lrrtm3, Lrtm2, Lsm10, Ltbp3, Luc7l2, Maip1, Malat1, Manf, Map3k7, Mast4, Mat2a,
Mchr1, Mcm5, Med29, Mertk, Mesp2, Mettl18, Mfsd1, Mfsd2a, Micu1, Mir425, Mis18bp1, Mknk2, Mllt3, Mms22l, Morc4, Mpdz, Mpg, Mrpl24, Mrpl58, Mrps2, Mrps6, Msl1, Mtbp, Mtf1, Mthfd2,
Mthfr, Mtss1, Mxd1, Myct1, Myh10, Myo1e, Myorg, Naa16, Nav2, Ncstn, Nedd4l, Neurl1b, Nfatc2ip, Nfkbia, Nfkbid, Nfya, Nin, Nipbl, Nlrx1, Nmnat1, Nol11, Nosip, Nostrin, Notch1, Nrde2,
Nsf, Nt5dc1, Nucb1, Nup155, Ociad2, Odc1, Olfml3, Opa3, Ormdl1, Osgin2, P4ha2, Palld, Papola, Parp3, Pbx1, Per1, Pex1, Phactr2, Phf10, Phlda1, Pi4k2b, Pknox1, Plaa, Plagl1, Plcxd1,
Plin2, Plk2, Plod1, Pmaip1, Pnisr, Pnpla6, Polg, Polr1f, Ppp1r15a, Ppp1r3g, Pptc7, Pradc1, Prdm16, Prdm2, Prdx6, Prkab1, Prkab2, Prmt3, Prmt9, Psma1, Psmc2, Psmc6, Psmd1, Psmd11, Psmd13,
Psme4, Psmf1, Psph, Ptchd1, Ptchd4, Purg, Pvt1, Pwwp3b, Rad51ap1, Rad54b, Rap2b, Rapgef3, Rapgef6, Rbl1, Rbm24, Rbm3, Rbm34, Rbm8a2, Rc3h2, Rce1, Rcor3, Rdh12, Rere, Rgl1, Rgs2,
Rhbdl3, Rin2, Ripor1, Rora, Rpl13, Rpl7l1, Rprd2, Rprml, Rsrp1, Safb, Scamp3, Scyl3, Sdc4, Sec22b, Serpinh1, Sesn2, Set, Sfpq, Sfxn1, Sgms1, Shc2, Shq1, Simc1, Slc19a2, Slc35c1,
Slc40a1, Slc43a2, Slc5a3, Slc67a2, Slc7a5, Slco5a1, Slu7, Smad3, Smg5, Smox, Snhg5, Sorbs2, Sox17, Sp2, Spire1, Spopl, Spring1, Spry2, Srd5a1, Srd5a3, Srgap2, Srsf6, Srsf7, Ssbp1, Ssbp3,
St13, Stat6, Stbd1, Stil, Stk35, Stox1, Surf6, Swt1, Syde1, Synpo2, Tacc1, Taf5, Taf7, Tamalin, Taok3, Tardbp, Tax1bp3, Tbl2, Tbrg4, Tcf19, Tcp1, Tcta, Tedc1, Tedc2, Tent5a,
Tgm2, Tgs1, Thap2, Them4, Tigar, Timp4, Tm9sf3, Tmed8, Tmem248, Tmem33, Tmem41b, Tmem98, Tmx1, Tnfsf9, Tnik, Tor1aip2, Tpx2, Traf6, Trappc5, Trim17, Trim65, Trip4, Trip6, Trps1, Tsc22d3,
Ttf2, Tuft1, Txndc17, Tyw2, Uaca, Ubc, Ube2b, Ubl7, Ubox5, Ubr2, Ubxn2a, Ubxn4, Umps, Usp2, Uspl1, Utp23, Vps54, Vwa1, Wsb2, Xbp1, Xdh, Xrcc2, Yif1b, Yju2, Zbed3,
Zbtb16, Zbtb2, Zbtb39, Zfand2a, Zfyve27, Zmynd19, Zscan12, Zswim3, Zswim6

Gene set: Influence Of Hsp90 Inhibitor On Expression In R6/2 HD Mice GSE29681
Study: GSE29681
